Set: CEP68
Species: Homo sapiens
Database: Harmonizome dataset CM4AI KOLF21J CRISPRi Gene Perturbation Atlas
Description: centrosomal protein 68kDa.  (NCBI Entrez Gene Database, 23177)
Set type: gene perturbation
Association: gene-gene perturbation associations by differential expression of gene A following perturbation of gene B
Measurement: gene expression by RNA-seq

Increased expression (244):
TUBA3E, CD274, INHBC, SLC5A1, TREM1, COLEC10, SLC46A3, NANOS3, MUC6, TNNI1, HES3, HORMAD1, COL20A1, SLC6A18, CFAP99, PTPRQ, PRB4, OR2A7, DNAI2, DDX43, RAET1E, SLC22A14, PIGZ, CFHR3, GPR75,
OSGIN1, UNC13C, IL5RA, MAP3K7CL, C1orf146, TDRD1, NLRP10, OR2AJ1, LCN12, CPB1, CX3CR1, GNRHR, MISP, TREML1, ADAMTSL5, BRINP2, SLC25A41, CABS1, SKOR1, SKOR2, AIFM3, PTH2, PAX3, CD300A, SLC30A4,
GYPB, ARHGEF15, NT5E, SPATA31G1, GOLGA6L7, C3AR1, ACER1, ACTA2, PDC, PDF, CEACAM8, C20orf203, ASB4, OR9H1, TSPAN1, IRAG2, ODAD1, LY6S, PNMA6F, THSD8, IRF2-DT, OR52P1, MEIOSIN, FNDC11, ERFE,
DIPK1C, CPLANE2, CALHM5, ARMCX5-GPRASP2, ABO, GATA3, ARHGEF38, PDE1B, TFEC, IL6, SCRT2, NPIPB9, MSX2, MEOX1, AXDND1, OR2J1, IRF5, NR0B1, UTS2, MROH5, CCDC42, LTF, WDR93, GPR85, FRK,
FGFBP2, TIMD4, SAMD15, VCX3B, PGA5, CCDC13, OR14A16, CHRNA6, NACA2, FNDC1, FNDC9, DNAJB13, PRSS33, CFAP47, NOG, PTPN22, CALHM1, SLCO2B1, CHRM4, VTCN1, LST1, ITGB3, CMPK2, OCM, C5AR1,
PTGDR, TEX11, OPRK1, MUC15, FAM163A, TAS2R50, ENTPD2, EMP1, HSD17B1, KLHL41, HUS1B, NANOGNB, CYP2C18, AQP9, LCT, EXTL1, TTC16, ZFP92, P2RX1, S100A14, HRCT1, C11orf96, HKDC1, HTR4, SGCG,
GRM6, R3HDML, CD38, ABRA, PGR, RDH16, IP6K3, LOC102724877, NWD1, GPAT2, SLC36A3, GALR3, ART1, NLRP14, MZB1, SYT5, LY6G6D, HES2, MNX1, SLC4A1, XCR1, SDSL, AMH, RBM24, C10orf90,
RTN4RL1, TRPM8, LSMEM1, CETP, PLA2G12B, B4GALNT1, IRX1, GPRC5A, SPINT4, MS4A12, DKK2, ZSCAN20, ALOX12B, ADNP, FAM178B, NUP210, GFUS, DIP2B, PYCARD, KCND2, MAP3K11, PCDHA5, PRPH2, THBS4, OXER1,
TNFAIP6, GBA1, OR6A2, OVCH1, CFAP52, TRPA1, NRBP1, SPDYE2B, ELP4, L3MBTL1, THSD1, MRPL1, CLK4, UBE2L3, NOP16, TAS1R1, FAF1, MYOZ3, CFAP126, C10orf67, AZIN2, MMUT, ATF3, RARS2, SRGAP3,
BAZ2B, SECISBP2L, CDH20, SPTAN1, UTRN, FAM110C, ZCRB1, NFS1, KLF6, KIF22, FSD1L, COL4A1, HSP90B1, TRIM35, BTD, KCNMB4, SYNRG, NUDCD1, MFSD2B

Decreased expression (114):
CHST1 SLC5A8 ADAMTS15 KCNJ9 FAM209A TRIM73 POSTN GOLGA6A SPHK1 TWIST1 TIGD3 RNFT1 PRSS3 TRAF1 KIF12 TMEM213 LRTM3 ZNF750 CIMAP2 EVI2A ZNF835 CSP2 KASH5 BST1 TESC
ABCA9 CNTFR SEC11C ARL5C LGALS14 TMEM236 SIGLEC15 KLHDC8A PAK1IP1 ZNF707 TJP3 CEACAM19 TEP1 SBSPON LCMT1 NR2C1 PDIA4 LDHAL6A CLDN18 PSPN SYBU MIDN RLIG1 DAP ENGASE
ATXN7L2 ZNF114 B3GNT5 APEX1 CDC42EP1 TDRD12 SKAP1 ZBTB32 RELL2 NPIPA2 GSTM2 CCDC9B ZNF83 BLOC1S3 IRF9 CBLN1 DNAI1 TTC9C TSLIG3A TMEM209 SNRPD2 RTF2 CNNM1 IRF2BP1 SMS
PCYOX1 PLS1 ATP10D CRIPT C2CD3 HEPH CPOX ZKSCAN5 GTF2IRD2 ACLY HAGH DYNLL2 CCAR2 SNCG SOX4 ARPC5L RBM8A METTL15 ARHGAP23 WASF3 LEPROTL1 C17orf75 SFXN5 PDE10A SLC35F1
FRAT2 EFCAB10 ADAMTS10 ATP2B2 SYNGAP1 NDUFS5 RBM11 ANKZF1 APAF1 CEP164 TULP1 CUEDC2 MGMT RNF20
